Gene list: Norethindrone
Species: Homo sapiens
Database: Enrichr library LINCS L1000 Chem Pert Consensus Sigs
Set type: genes differentially expressed after treatment with a drug or compound
Resource: https://maayanlab.cloud/sigcom-lincs/#/Download

Up-regulated or higher (246):
AADAC ACACA ACTC1 ACTN1 ADCY2 AGT AK4 AKAP8L AMDHD2 ANXA6 APOD ARAP2 ARHGAP32 ARMCX3 ARPP19 ASNS ASPSCR1 ASS1 ATF4 ATP6V1D AXIN1 BCAT1 BIRC3 BMP4 CALB1
CASP10 CAV1 CD27 CENPX CHAC1 CHI3L2 CIAO3 CIDEC CKB CLDN8 CLGN CNN1 COG7 COL18A1 CRISPLD2 CSRP1 CSRP2 CTNNA2 CXCL3 CXCL5 CYP1B1 CYP3A4 DAXX DCXR DDIT4
DDT DEFA5 DEFA6 DHCR7 DHDDS DHRS9 DKK1 DLG5 DNAJB1 DNTT DPEP1 DPT DPYSL2 DUOX2 DUSP2 E2F6 EBP EIF5 EPB41L4B EPHB2 EXOSC4 EXOSC8 FABP7 FAIM FASN
FBXO11 FCGBP FERMT2 FKBP11 FKBP5 GAPDH GJA1 GLB1L2 GLUL GNA11 GNG10 GNG4 GPM6B GREB1 HAS2 HAT1 HERC5 HOMER1 ICAM2 IDH2 IFIT1 IFRD2 IGFBP1 IKZF1 INHBA
INHBB INPP5A IRS1 IRS2 ISG15 ISG20 ITGB1BP1 ITM2A KLF10 KLF2 KLHL21 KRT1 KRT19 LAMC2 LCN2 LCP1 LILRA2 LMO4 LOX LRIF1 LSS LTBP3 LTF MAD1L1 MAN1A1
MAPKAPK5 MCTP1 MDK ME2 MGMT MIS18A MLF1 MMP3 MRPL23 MRPS16 MRTFB MSRB1 MSRB2 MT1F MT1X MYBPC1 MYO5C NAMPT NBAS NBL1 NDN NELL2 NPY1R NRIP3 NTRK2
NUDT1 NUP85 OAS1 OGFRL1 OLFM4 OLFML3 OSBPL8 PALM PCP4 PENK PEX11A PFKL PFN2 PID1 PIH1D1 PKIA PLA2G2A PLCB1 PLEKHB1 PLOD2 PLP1 PPP3CA PROM1 PSMG1 PTBP2
PTX3 PUF60 PXDN PYCR1 RALY RBKS RCAN1 RCN1 REG1B REG3A RFC5 RPA3 RPL35A RPS6KA4 RTN1 RTN3 S100A9 SCAND1 SCG5 SCUBE2 SELE SERPINA1 SERPINI1 SLA SLC19A1
SLC25A12 SLC25A14 SLC27A5 SLC2A5 SLC39A14 SLC39A4 SLC5A6 SLC6A14 SLC7A1 SMAD1 SMAD2 SNX17 SORBS1 SORD SORT1 SPC25 SPOCK1 SRD5A1 SRPX2 STC2 STEAP1 SUMO3 TAC1 TBC1D16 TESC
TFDP2 TFF1 TFPI2 THOC5 TIMM9 TLK1 TPBG TSPAN7 TSPYL5 UBE2E3 UBL3 UGDH USP18 VPS51 VRK1 WSB2 ZBTB16 ZMYM2 ZNF107 ZNF274 ZSCAN18

Down-regulated or lower (246):
ABCA8, ABCG1, ADAM19, ADARB1, ADCY9, ADGRL2, ADM, AHNAK, AHR, ALDH3A2, AMIGO2, ANGPT1, ANKRD10, ANPEP, ANXA4, ARHGAP29, ARHGDIB, ATP10D, ATP6V1A, BAG3, BCAM, BICC1, BICD2, BTBD3, C7,
CA2, CADM1, CALCA, CALD1, CALR, CAPN2, CCNB1, CD22, CD44, CD46, CD55, CD9, CDH1, CDH11, CDKN2A, CELSR1, CGA, CLC, CLIC5, COL4A3, COL8A1, CPB1, CPM, CR2, CRABP1,
CRP, CTSC, CTSS, CTSV, CYCS, CYP27B1, DAB2, DAPK1, DEGS1, DKK3, DNAJA3, DOCK9, DRAM1, DSP, DSTN, DUSP6, E2F2, EIF4G1, EPAS1, EXT1, FAM120A, FBN2, FBP1, FBXW2, FCER1A,
FCN3, FHOD1, FLRT3, FN1, FNBP1, FOXF1, GABRE, GALNT6, GAS1, GATM, GLO1, GPNMB, GSTT1, GZMB, HGF, HIP1, HMG20B, HNRNPU, HOPX, HOXB6, HOXC10, HSPA4, HSPA5, HSPB8, IARS2,
IDS, IGFBP2, IGFBP3, IGFBP5, IGSF3, IPO13, ITGAE, ITGB2, JAG1, KCNN4, KCTD12, KDM5A, KLHDC8A, KRT18, KRT7, LAMP3, LAMP5, LDHB, LGALS2, LGALS3, LIMA1, LIMCH1, LPXN, LYN, LYZ,
MACF1, MAF, MAMLD1, MAP3K7CL, MAP7, MCTP2, MEIS1, MEST, MET, MFSD12, MGP, MKKS, MTCL1, MTMR11, MTRR, MUC5B, MXI1, MYH11, MYO6, MYOF, NBPF10, NDRG1, NEDD9, NLRP2, NOTCH2,
NR2F1, NR2F2, NRP1, NVL, NYNRIN, OPN3, OSBPL10, OSMR, PCNA, PCYOX1, PDGFD, PDIA3, PERP, PHACTR2, PHF10, PHLDA1, PHLDA2, PLCB4, PLS3, PLXNA1, PMP22, PNN, PNP, PPFIBP1, PPOX,
PRNP, PTGDS, PTGIS, RAB11FIP1, RAP2A, RASSF2, RBM34, RFTN1, RGCC, RGS13, RNASE1, RRAD, S100A11, SCAF11, SCARB2, SCGB1D2, SCGB2A1, SCGB2A2, SCNN1A, SCPEP1, SDC4, SEC14L1, SEL1L3, SEMA3C, SEMA5A,
SERPINE2, SFTPA2, SFTPB, SGK1, SH3BP4, SIRPA, SLC16A4, SLC20A1, SLC26A2, SLC30A5, SLC34A2, SLC38A1, SLC39A8, SLC3A1, SLC6A8, SLCO4A1, SLIT2, SPARC, ST6GALNAC2, STK17A, STRAP, STX1A, SUPV3L1, TFRC, TGFBR2,
TIMP1, TIMP2, TLN1, TNFRSF21, TPD52, TPM4, TPP1, TRAPPC3, TRIM22, TSPAN1, TSPAN8, TUBB4B, VAMP1, VIM, WDR26, WDTC1, WSB1, YWHAE, ZDHHC6, ZNF185, ZYX
